# GSE110178 4 V 0 TRANYLCYPROMINE MOUSE

Organism: Mus musculus
Source: Enrichr library RummaGEO DrugPerturbations 2025
Set type: genes differentially expressed after treatment with a drug or compound
Resource: https://rummageo.com/

Up-regulated or higher (836):
Abcb1b, Abcc3, Abcc8, Abcd1, Abcg2, Abhd12, Abhd5, Ablim1, Ccr10, Acox3, Acvrl1, Adam17, Adam8, Adam9, Add3, Adgre1, Adgrg5, Adora2b, Afap1l1, Agpat3, Ahcyl2, Ahnak, Aim2, Akna, Akr1a1,
Alas1, Aldh1b1, Aldh1l2, Aldh3b1, Amot, Ampd3, Ank, Ano10, Anpep, Anxa1, Anxa5, Anxa6, Ap1b1, Ap1s2, Ap2a2, Ap3b1, Ap5s1, Aph1b, APOBEC3H, Apobr, App, Por, Arg2, Arhgap17, Arhgap24,
Arhgap4, Arhgdia, Arhgef11, Arid5a, Arl5c, Arl8b, Armcx2, Arnt2, Arpc5l, Asap1, Atf6, Atosb, Atp10a, Atp11a, Atp13a2, Atp1a1, Atp6ap1, Atp6v0a1, Atp6v1a, Atp6v1b2, Atp6v1g1, Atp7b, Atp8b2, Atp8b4, Atrnl1,
B3gnt3, B3gnt7, B4galt1, B4galt5, Barx2, Bcat1, Bcl2l11, Bcl3, Bin1, Bltp3b, Blvra, Bmf, Bmp2k, Bmx, Bpnt1, Brms1l, Btla, Bzw2, C1galt1c1, C2cd2l, C5ar1, Cacng8, Calr, Camk1d, Camk2d,
Camsap2, Capg, Capn2, Card6, Cask, Casp7, Casp8, Cast, Ccdc102a, Ccdc80, Ccl24, Ccl28, Ccn3, Ccnd3, Ccng1, Ccr1, Ccr2, Cd14, Cd180, Cd200r1, Cd22, Cd274, Cd276, Cd2ap, Cd300lb,
Cd33, Cd34, Cd38, Cd44, Cd52, Cd53, Cd6, Cd68, Cd74, Cd80, Cd81, Cd82, Cd84, Cd9, Cd93, Cdc42bpb, Cdkl3, Cdkn1a, Cdkn2c, Cdr2, Cebpd, Cfp, Chn2, Chst1, Cisd1,
Ckap4, Ckb, Clcn3, Clec12a, Clec4d, Clec5a, Clec7a, Cln8, Clock, Clta, Cmtm3, Cmtm6, Cndp2, Cnn3, Cntnap1, Cobll1, Col19a1, Col25a1, Colec12, Coro1a, Coro7, Cpne3, Cpq, Cracr2a, Cradd,
Creb3, Creg1, Crem, Crlf3, Crybg3, Csf1r, Csf2rb, Csf3r, Csn2, Cstf2t, Ctdp1, Ctnna2, Ctsa, Ctsb, Ctsc, Ctsh, Ctsl, Ctss, Ctsz, Cttnbp2nl, Cxcr2, Cxcr3, Cybb, Cyp27a1, Cyp39a1,
Cyren, Dab2, Ddhd1, Ddi2, Ddx4, Degs1, Dennd3, Depdc1b, Dgka, Dglucy, Dhrs3, Diablo, Diaph2, Dlg4, Dmkn, Dnajb11, Dnajb5, Dnajc10, Dock10, Dock6, Dock7, Dram1, Dse, Dtnbp1, Dtx4,
Dusp22, Dusp7, Dynlt5, E2f2, Eaf1, Ebi3, Ebp, Edem1, Edem3, Eeig2, Egfl7, Lbp, Elovl7, Emilin2, Emp1, Endou, Eno2, Entpd1, Ephb2, Epn1, Epsti1, Erap1, Erg, Ero1b, Esyt1,
Etv6, Evi2a, Evi5, Evl, Exoc3l2, Ext1, Extl2, Ezr, F13a1, F2rl2, F7, Fam110c, Fam135b, Fam167b, Fam234a, Fam234b, Fbxl5, Fbxw4, Fcer1g, FCGR1A, Fcgrt, Fgd2, Fgd6, Fhip1b, Filip1l,
Fkbp14, Fkbp15, Fkbp1a, Flot2, Fmn1, Fmnl1, Folr1, Fosl2, Foxj2, Fpr2, Frrs1, Frzb, Fth1, FTL, Fuca1, Fundc1, Fyb1, Fyn, G6pdx, Galm, Galnt6, Galnt9, Gapt, Gas7, Gata2,
Gch1, Gclm, Gcnt2, Gdi1, Gfi1, Gfi1b, Ggh, Glipr1, Glipr2, Glrx, Gm2a, Gng10, Gng11, Gng2, Gnptab, Gns, Golm1, Gorasp1, Gpr35, Gpr65, Gramd1b, Gramd2b, Grn, Gsap, Gsdmd,
Gsr, Hal, Hao1, Havcr2, Hdc, Hexa, Hfe, Hip1, Hivep3, HLA-DOA, Hlcs, Hmgn1, Hmox1, Hopx, Hp, Hpse, Hsp90b1, Hspa5, Hspbp1, Dap, Icam1, Ids, Ifnar1, Ifngr2, Ift122,
Ift46, Ift80, Igfbp4, Igfbp6, Igsf6, Igsf8, Il10ra, Il13ra1, Il16, Il17ra, Il18rap, Il20ra, Il33, Il36g, Il4ra, Il6ra, Il6st, Il7r, Inhba, Inpp4a, Inppl1, Insl6, Ipcef1, Iqgap2, Irak3,
Irf2, Irf8, Irf9, Isg20, Itga1, Itga5, Itga6, Itgal, Itgam, Itgb2, Itgb5, Itgb7, Itm2c, Itpr3, Itprid2, Itpripl1, Itsn1, Ivns1abp, Jak3, Kcnab2, Kcne3, Kctd12, Kdm7a, KIAA0040, Kif1c,
Klhl2, Kmo, Kmt5a, Kremen1, Krt23, L3mbtl3, Lamc1, Lamp1, Laptm4a, Lcn2, Leprot, Lgals1, Lgals3bp, Lgmn, Lhx2, Lipa, Litaf, Lmbr1l, Lmna, Lpar6, Lpcat2, Lpl, Lpxn, Lratd2, Lrp1,
Lrrc8b, Lrrk2, Lsp1, Ltb4r1, Lxn, Ly6e, Ly75, Ly9, Lynx1, Lyset, Macir, Macroh2a1, Maged1, Mamdc2, Maml1, Mansc1, Maoa, Map3k3, Map3k5, Map3k8, Map4, Map4k4, Map6, Mapk13, Matn3,
Mbd2, Mboat1, Mdfi, Mef2a, Mef2c, Mef2d, Hgf, Mfge8, Mfsd6, Mgam, Mgat4a, Mgst1, Milr1, Mindy3, Mknk1, Mkrn1, Mlkl, Mllt11, Mmp12, Mogat2, Mpo, Mpzl1, Mpzl3, Mroh1, Msn,
Psap, Mtch2, Mtus1, Myadm, Myd88, Myo1b, Nmi, Myo1d, Myo1f, Myo1g, Naa20, Naga, Nagk, Napsa, Nceh1, Ncoa7, Ncstn, Ndel1, Ndrg1, Ndufa8, Nek6, Nemp1, Neto2, Nfam1, Nfil3,
Nhsl1, Nhsl3, Niban1, Niban2, Nlrx1, Npc2, Npl, Nqo2, Nr3c1, Nrg1, Nsf, Nt5dc2, Nt5e, Nucb1, Nxpe2, Nxpe3, Oaf, Oas3, Olfm1, Olr1, Id3, Ostf1, Ostm1, P2rx4, P4ha1,
Pag1, Parp14, Parp3, Pbxip1, Pcdha6, Pcyt1b, Pde8b, Pdia4, Pdia6, Pdlim5, Pea15a, Pgam1, Ggt1, Pgs1, Pigt, Pik3c2g, Pik3cd, Pik3cg, Pim2, Pip4p1, Pkib, Pkp3, Pla2g7, Plau, Plaur,
Plcl2, Pld3, Pld4, Plek, Plekha1, Plekha6, Plekhb2, Plekhh2, Plekhh3, Plekhm1, Plekho2, Plp2, Pls3, Plxnb2, Plxnc1, Pomk, Pou2f2, Pou6f1, Ppard, Pparg, Ppfibp1, Ppp1r9b, Ppt1, Pram1, Prdx1,
Prdx4, Prkd3, Prnp, Prr13, Prr5, Prrg4, Cap1, Prune2, Prxl2c, Ptafr, Ptch2, Ptger4, Ptgfrn, Ptgr1, Ptk2, Ptms, Ptprj, Tns1, Pycr1, Qpct, Rab23, Rab3il1, Rab5b, Rab7b, Rabgap1l,
Rai14, Rap2a, Raph1, Rara, Rasa4, Rassf3, Rbfox2, Rbm47, Rbms1, Rbpms, Rcbtb1, Rcbtb2, Rchy1, Reep5, Rexo2, Rgmb, Rgs19, Rgs8, Rhbdf2, Rin2, Rassf4, Ripk2, Ripor2, Rnase4, Rnasel, Rnf10,
Rnf149, Rnf24, Rnf43, Rnh1, Rpgrip1, Rps6ka2, Rps6ka3, Rps6ka4, Rsu1, Rubcnl, S100a10, S100a11, S100a4, S100a6, S100a8, Sash3, Sbno2, Scmh1, Scpep1, Sdc1, Sdf2l1, Sdhb, Sec24d, Sec31a, Secisbp2l,
Sell, Selp, Selplg, Sema4c, Sema4d, Septin10, Serinc3, Serpinf1, Serpini1, Sesn3, Sgk3, Sgpl1, Spp1, Sh2b2, Sh2b3, Sh3bp5, Sh3glb1, Shisa5, Shtn1, Siglec1, Sim2, Skic3, Slc11a1, Slc15a3, Slc18a1,
Slc25a12, Slc25a15, Slc25a4, Slc2a6, Slc35b4, Slc35c1, Slc36a2, Slc37a3, Slc38a7, Slc39a8, Slc40a1, Slc44a1, Slc44a2, Slc4a8, Slc50a1, Slc52a3, Slc7a5, Slc8a1, Slc9d1, Slpi, Sltm, Smap2, Smim14, Sntb1, Snx10,
Snx2, Snx30, Snx7, Soat1, Socs1, Socs2, Sorcs3, Xdh, Sowahc, Sp100, Spata6, Specc1, Spryd3, Srr, Ssbp2, Ssh2, St14, St3gal2, St6gal1, Stab1, Stac2, Stambpl1, Stard3nl, Stard5, Stard9,
Stat3, Sting1, Stn1, Stom, Stx19, Stx3, Sulf2, Susd3, Susd5, Susd6, Syt11, Tab2, Taf13, Tbc1d4, Tcf19, Tcf7l2, Tecpr1, Polk, Tes, Tespa1, Tfe3, Tfec, Tgfbi, Tgfbr2, Themis2,
Thsd1, Ticam2, Tifa, Tifab, Tlr1, Tlr2, Tlr5, Tlr7, Tlr8, Tlr9, Tmcc1, Tmed3, Tmed8, Tmem109, Tmem135, Tmem150b, Tmem154, Tmem171, Tmem185a, Tmem237, Tmem268, Tmem38b, Tmsb10, Tnfaip1, Tnfaip8l2,
Tnfrsf13b, Tnfsf13b, Tnfsf14, Tnfsf9, Tnks2, Tpd52, Tpm4, Tpst1, Traf3ip2, Trafd1, Trem2, Trim26, Trim44, Trp53inp2, Trpm2, Trpv2, Tsc22d1, Tsen34, Tspan31, Ttc12, Ttc21a, Tubgcp4, Tulp4, Txndc16, Txndc5,
Tyrobp, Ubr3, Ugdh, Ulbp1, Unc93b1, Upp1, Ush1g, Usp25, Usp44, Vav1, Vcan, Vdr, Vezt, Vgll3, Vim, Vmp1, Vps26c, Vps8, Vwf, Wdr59, Whrn, Wsb2, Xpnpep2, Zbtb46, Zbtb7b,
Zdhhc9, Zeb2, Zfp287, Zfp36l1, Zfp385a, Zfp467, Zfyve1, Zmat3, Zscan21, Zyx

Down-regulated or lower (390):
Aacs, Aarsd1, Abcb10, Abcb6, Abcg1, Acly, Acot7, Adgra3, Adgre5, Adgrl4, Adprhl1, Adsl, Aebp1, Aimp1, Ak2, Ak4, Akap8l, Aldh1a3, Alg10, Alyref, Anapc1, Angpt1, Ankrd10, Ankrd27, Anp32a,
Apeh, Arhgap10, Asns, Atad5, Atf4, Atg9a, Atg9b, Atp1a3, Atp1b1, B3gnt8, B4galt4, Baiap3, Bckdha, Bcl7c, Bmal1, Bpifc, Brd3, Bri3bp, Btf3, Ca2, Cacfd1, Cactin, Cbx2, Cbx4, Ccdc137,
Ccdc85a, Ccdc85c, Ccnb2, Ccno, Cct5, Cct8, Cd37, Cdc37, Cdca8, Celsr3, Chlsn, Chst11, Ciapin1, Clic4, Cops3, Cox15, Cpsf3, Crtc1, Csk, Ctdsp2, Ctnnal1, Cul4a, Cyp11a1, Dag1, Dbp,
Dcaf1, Dctn1, Ddb1, Ddx17, Ddx18, Ddx39b, Ddx55, Def6, Dhcr24, Dkc1, Dmwd, Dnajc11, Dnajc28, Dnajc9, Dnmt3a, Dnttip2, Dtl, Dync2i2, Ebf1, Ednra, Eef1b2, Eef1g, Eef2k, Eif1ad, Eif3b,
Eif3d, Eif3g, Eif4b, Eif5a, Emid1, Epb41, Eprs1, Exosc1, Exosc8, Fam50a, Fbl, Fbxl12, Fbxo7, Fgd4, Fkbp5, Fli1, Flii, Focad, Frat2, Fubp3, G3bp1, Galns, Gars1, Gnas, Gnb1l,
Gnptg, Gpn3, Gpr12, Gpx3, Grhpr, Gtf2i, Haspin, Hcfc2, Hdgf, Heatr3, Hinfp, Hjurp, Hk1, Hmgb3, Hnrnpl, Hnrnpul1, Hook2, Hsdl1, Hspa14, Hspa9, Hspe1, Idh2, Ifrd2, Ilf3, Impdh2,
Ing2, Inpp5e, Isyna1, Itih5, Jdp2, Katna1, Kdm1a, KIAA0930, Kif3a, Sco1, Kit, Klhl6, Krr1, Kti12, Ldha, Limd2, Llgl1, Lonp1, Lrig1, Lss, Lta4h, Lyar, Mad2l1, Maml3, Map2k7, Mapkapk3,
Mast3, Mat2a, Matk, Maz, Mcfd2, Mcm3ap, Mcm6, Mcm7, Mfng, Mgll, Mgst2, Mllt1, Mmut, Mogs, Mpp2, Mre11a, Mrpl45, Msi2, Mtcl2, Myb, Mybbp1a, Mybl2, Myg1, Myh7b, Myl10,
Myo1e, Myo7a, Naca, Nat8l, Ndufs1, Ndufv3, Nefh, Nek1, Nelfcd, Nifk, Nktr, Noc2l, Nopchap1, Nrarp, Nsun2, Nudt5, Nup107, Odf2, Oxa1l, Pa2g4, Pabpc4, Pabpn1, Paip2, Pan3, Parn,
Patz1, pc, Pcgf5, Pck2, Pcsk9, Pdcd4, Pde7a, Pebp1, Pex26, Pfas, Pglyrp1, Phb2, Phf10, Pip5k1b, Pkp4, Plcb2, Plod1, Plpp5, Polg, Rpa2, Polr1b, Ppp1r14c, Ppp1r7, Prkaca, Prkcb, Psmc1,
Psme3ip1, Ptgr3, Ptpn1, Ptpn11, Puf60, Pus7, Pwp2, Pxn, Pxylp1, R3hcc1, Rae1, Rapsn, Rasa3, Rasgrp2, Rbbp4, Rcc2, Rgcc, Rhno1, Rin3, Rlf, Rmnd5b, Rnf144a, Rnf145, Rnps1, Rpap3,
Rpia, Rpl36a, Rpl4, Rpl6, Rpl8, Rplp2, Rpp40, Rprd1b, Rrp1, Rundc3b, Ruvbl1, Sapcd2, Sclt1, Sema4a, Senp3, Sephs2, Septin1, Septin11, Septin6, Serbp1, Setdb1, Sf3a3, Sgk1, Sgms2, Sh3pxd2b,
Shmt2, Sigirr, Sik1, Sipa1l1, Skic8, Slc20a1, Slc22a23, Slc22a3, Slc25a1, Slc25a51, Slc26a6, Slco3a1, Smarcal1, Smc3, Smpd4, Smu1, Spata24, Spint2, Spmip4, Spns2, Spry1, Srebf2, Srp68, Stard10, Steap3,
Stoml2, Stxbp5, Suds3, Swap70, Tap2, Tars2, Tars3, Tax1bp1, Tbxas1, Tcf25, Tex2, Tfap2c, Tfdp1, Tgif2, Tgm2, Thbs1, Thumpd1, Timm29, Tinagl1, Tk1, Tkt, Tm7sf2, Tma16, Tmem86a, Tnfrsf1b,
Tnk2, Tnpo2, Tns3, Tpcn1, Treml2, Trim8, Ttc3, Ttc7, Ttc7b, Tuba8, U2af1, Uba2, Ubtf, Uqcrc1, Usp39, Vcam1, Vegfa, Vit, Vps72, Vrk1, Wars1, Wdfy1, Wdr43, Wdr5, Wdr75,
Wdr90, Wipi2, Xpot, Yars1, Ybx3, Ythdf2, Zc3h18, Zfp36l2, Zfp507, Zfp768, Zhx2, Znrd2, Zwint

Study: GSE110178
